Set: BRD-K55288106
Species: Homo sapiens
Database: Harmonizome dataset LINCS L1000 CMAP Chemical Perturbation Consensus Signatures
Set type: small molecule perturbation
Association: gene-small molecule associations by differential expression of gene following small molecule perturbation
Measurement: gene expression by L1000 assay

Increased expression (16):
- IFNAR2 (interferon alpha and beta receptor subunit 2)
- PNLIPRP1 (pancreatic lipase related protein 1)
- SPTBN4 (spectrin beta, non-erythrocytic 4)
- AQP8 (aquaporin 8)
- CTRC (chymotrypsin C)
- DIO3 (iodothyronine deiodinase 3)
- PLEKHG3 (pleckstrin homology and RhoGEF domain containing G3)
- PNLIP (pancreatic lipase)
- ERO1B (endoplasmic reticulum oxidoreductase 1 beta)
- CTRB2 (chymotrypsinogen B2)
- TAS2R4 (taste 2 receptor member 4)
- PRSS1 (serine protease 1)
- STARD5 (StAR related lipid transfer domain containing 5)
- CCR8 (C-C motif chemokine receptor 8)
- CELA3B (chymotrypsin like elastase 3B)
- GRB7 (growth factor receptor bound protein 7)

Decreased expression (21):
PLA2G4A DNAJB6 TOR1A GSTZ1 GDI2 TAF7 CCT5 PSMB7 UPF3B YME1L1 TOR1B ITGB1BP1 RAB27B DERA GNPAT MSRB2 XPNPEP1 LAIR1 ZNF117 TNFSF15 MORF4L2
